Organism: Homo sapiens
Source: Enrichr library LINCS L1000 Chem Pert
Set type: genes differentially expressed after treatment with a drug or compound
Resource: https://clue.io/

Up-regulated or higher (82):
AARS1, ALDH3B1, AMIGO2, ASNS, ASS1, ATF4, ATP2B1, BASP1, BCAS3, BCL6, CARS1, CBS, CCNG2, CCPG1, CD55, CD93, CFD, CHAC1, CITED2, CREBL2, CRIP1, CST3, CSTA, CTDSP2, CTH,
DDIT3, ENPP2, EPHX1, EPS8, FCER1G, FOXO4, GADD45A, GALC, GLS, GOLGA8H, HEBP1, HERPUD1, HGF, HGSNAT, HMOX1, IDS, IGKC, IGKV1-5, KLHL24, KRT7, KRT8, LOC399491, LRRC8D, LY86, MAOA,
NFE2L1, NUPR1, OLFML2A, ORAI3, PCK2, PCP4, PLAC8, PLXND1, PSAT1, RAP1GAP, S100P, SARS1, SCNN1A, SELENOP, SERPINF1, SHMT2, SLC38A1, SLC7A11, SNHG32, SPINT2, SULT1A1, SYT17, TPP1, TRAK2, TRIB3,
TRIM8, TSC22D3, TSPAN4, TYROBP, VAT1, VDAC1, VEGFA

Down-regulated or lower (127):
MYBL1, SERPINB5, SUV39H1, GMNN, EIF4E, CA2, CKS2, ITPRID2, RFC3, GAL, CDT1, MAD2L1, PCLAF, MFSD12, TK1, ZWINT, MCM10, IL20RA, CXCL8, POLE2, G0S2, KIF20A, TRIP6, CTNNAL1, PFKFB3,
SLC16A1, RFC5, LEF1, SLC2A5, VRK1, NES, FABP5, CHI3L1, ASF1B, DNAJA1, EPHB2, CCND2, PRKD3, GTSE1, EFEMP1, TUBB4B, BTG3, MYBL2, FGFR3, HELLS, GINS2, LIG1, CXCL14, FANCI, TPM1,
HSP90AA1, ARL4C, DKK3, TUBA4A, FABP7, CCNF, PNP, ANXA3, MREG, PBK, KRT6B, PCNA, HOPX, FEN1, EREG, SERPINE2, FXYD5, MCM6, TNC, SERPINA5, CENPU, DONSON, HNRNPAB, ID3, DTL,
IGFBP3, PDE4B, PRC1, RFWD3, LTF, CDC6, CXCL1, CSRP2, PTPRZ1, TPD52, SPARC, HSPA8, KIF14, AK4, MCM5, LPAR1, CCNA2, CDC25A, MCM7, RAD51AP1, RAD51, GINS1, CDK2, CCL2, MSX1,
TMEM45A, MMP10, CDK1, GGH, MCM2, CAV1, FOSL1, TYMS, ALDH1A2, RRM1, AZGP1, SOX9, MELK, SGCB, MCM4, BIRC5, IFI16, YKT6, NFATC3, LYPD1, UNG, CCNE2, RRM2, COL5A1, EZH2,
MCM3, ITGA6

Gene list: LJP006 HCC515 24H-HG-6-64-01-3.33
